Gene set: CPC014 PC3 6H-BRD-K38615104-10.0
Species: Homo sapiens
Database: Enrichr library LINCS L1000 Chem Pert
Set type: genes differentially expressed after treatment with a drug or compound
Resource: https://clue.io/

Up-regulated or higher (98):
POLR2I, GPRASP3, PNLIPRP2, DKFZP434A062, TGM3, ALDOA, WASHC3, GRK6, MSX1, IDH3G, RIPOR1, PROM1, NPM1, NUDT7, ADCY9, KLHL20, MPZL1, KCNA3, DTX2, DICER1, KIR2DS5, DYRK2, PTPRC, FAM86B1, NOS2,
NOTCH2, TCF12, JUN, BDH2, PTPRO, PLXNB2, PTPN13, ASS1, CLOCK, COPS7B, TAF5, PAX8, PRNP, CPD, TGFB2, TADA3, NR3C1, COCH, PRAMEF12, ANGEL2, TGM2, INPP5B, NCK1, PREP, NR4A2,
AP5Z1, SYNRG, PRAMEF11, PPP2R3B, CALCRL, COPS8, ALDH9A1, PPID, CLEC1B, IGF1R, INTS9, NR0B1, ZKSCAN4, PSMB4, PTPN22, ZNF492, HTR2C, NOX4, WSB1, PTMA, NCR1, ITPR1, RGS9, ATP6V0A1, TG,
CLCNKB, HTR3A, ALPK1, DMWD, BABAM2, IFI44L, CDKL3, KLK13, WFDC8, HNRNPA3, ZWILCH, FEN1, NQO2, CBLB, DDX28, RTN3, HTR5A, NRIP3, ZFAND5, PPP1R7, NPHS1, IQCH, NR0B2

Down-regulated or lower (188):
ABCA5, ABCA6, ABCF1, ACRV1, ACSBG1, ADAM22, ADAMTS2, ADH7, AHNAK, AIMP2, AK2, AKT3, AMACR, AMDHD2, ANGPTL2, ANKRA2, ANKRD55, ANO2, ANXA5, AP1M2, APBB2, APOM, APOO, AQP1, ARHGAP25,
ARHGAP28, ARID3B, ARID5B, ARMC9, ARPC2, ASIC2, ATP1A1, ATP2A3, ATP6V1C1, ATP8B4, ATXN7L1, AURKA, B3GALT1, BABAM2, BATF, BBS4, BHLHE40, BICD2, BLZF1, BNIP3L, BSPRY, BTC, BTG3, BTRC, CA12,
CA4, CADM4, CALCA, CAMK1G, CARMIL1, CASP3, CCHCR1, CCL5, CCN2, CCND3, CCNF, CCNL2, CCNT2, CCT8, CD59, CD63, CD84, CDC40, CDKL5, CDV3, CEBPE, CENPC, CENPM, CEP135, CHI3L1,
CHIC2, CHMP6, CLDN7, CLEC16A, CLINT1, COL10A1, COL11A2, COL8A1, COL9A1, COL9A2, COPS7A, CSH1, CTF1, CTTN, CYP27B1, DCC, DDR1, DENR, DEPDC5, DHRS2, DMAC2L, DNAI2, DNAJC1, DNM1, DOC2B,
DPYSL3, DPYSL4, DSG2, DSN1, EED, EGFR, EHMT1, EIF4A1, EIF4E2, EIF4EBP2, EMC7, EML3, ERAP1, ESPL1, ESS2, EXTL3, FBXO38, FERMT2, FGFR2, FHL2, FKBP4, FLNB, FOXO1, GCFC2, GJB1,
GLP2R, GNA12, GNAS, GNG11, GUCA1A, H4C4, HADHA, HCG4, HCG4B, HDAC6, HDGFL3, HEBP1, HEMK1, HFE, HIKESHI, HKDC1, HLA-E, HLF, HLTF, HNRNPH2, HROB, HSPH1, IFNA2, IGHM, JMJD6,
JPT2, KIF14, KLHL21, LDLRAD4, LIPA, LYRM1, MELK, METRN, MTERF3, NNT, NOSIP, NR2C2, NXT1, PLAAT1, PLSCR3, PPIL2, PRKAR1B, PSMD2, PSME2, PTPN6, RAB11FIP2, RAC2, RAD51C, RHOV, RPN1,
RXYLT1, SFN, SH3BP5, SMNDC1, SORBS3, SPAG7, STAT5B, TFDP1, TMCO1, TSR3, WASHC5, ZNF287, ZNF586
